BC-06-OP01_1uM
Homo sapiens, Harmonizome dataset NIBR DRUG-seq U2OS MoA Box Gene Expression Profiles

Dose=1uM, Ubo-Qic (Novartis, 14101198)

Link: https://pubchem.ncbi.nlm.nih.gov/compound/14101198
Set type: drug perturbation
Association: gene-drug perturbation associations by differential expression of gene following drug perturbation
Measurement: gene expression by RNA-seq

Increased expression (2):
- ID1 (inhibitor of DNA binding 1)
- ID3 (inhibitor of DNA binding 3)

Decreased expression (6):
PSORS1C1, HOMER2, AMFR, MAP3K3, CRTAP, CCNJL
